CPC018 ASC 24H-tetrahydropalmatine-10.0
Homo sapiens, Enrichr library LINCS L1000 Chem Pert

Set type: genes differentially expressed after treatment with a drug or compound
Resource: https://clue.io/

Up-regulated or higher (67):
AAK1, ABCC8, ABI2, ADGRB1, AKR7A3, ALMS1, APMAP, APOA1, ARPC2, ASAP2, ASMT, ATP6V0A2, BAHD1, CDC14B, CENPN, CUL9, DNTTIP2, EIF4B, ENPP1, FBLN2, GJD2, GNAQ, GOLGA2, H2BC8, HOMER2,
HUNK, ICAM2, IDH2, IL6ST, INPP5B, ITGA8, KCNK10, KCNQ1, L1CAM, LAG3, LAX1, LILRB3, LMF2, MAPKBP1, MPZL1, NALF2, PLEKHH3, POLR1HASP, PRNP, SGF29, TCF3, TLR5, UCP3, XK, ZNF783,
ZNF79, ZNF821, ZNF839, ZNF84, ZNF93, ZNHIT1, ZNHIT2, ZNHIT3, ZNHIT6, ZNRF4, ZP2, ZPBP, ZRSR2, ZSCAN12, ZSCAN16, ZYX, ZZEF1

Down-regulated or lower (52):
PPWD1, EDN2, CHRNG, RREB1, NOL3, CROCC, PPAT, AP3D1, NTRK2, TBC1D16, CHRNB3, DRD1, LARP1, CYLD, ATP5PD, DYRK1B, ASPN, EIF3M, DLEC1, RPA1, CACNB1, CLGN, FN1, NPEPL1, PPP2R3C,
RNGTT, ERG, REEP4, ATXN10, CD40, ARHGAP4, DUSP7, CCDC25, FKBP1A, EDA2R, CDH2, SOX11, AAGAB, ZWILCH, RENBP, AJAP1, APBB2, ESR1, CEP135, FZD9, PKLR, ABHD2, TARBP1, HBS1L, RASGRF1,
LSR, HFE
